Gene list: Gallic acid_RKO
Species: Homo sapiens
Database: Harmonizome dataset Tahoe Therapeutics Tahoe 100M Perturbation Atlas
Description: Gallic acid perturbation in RKO cell line (Tahoe Therapeutics)
Set type: drug perturbation
Association: gene-drug perturbation associations by differential expression of gene following drug perturbation
Measurement: gene expression by RNA-seq

Increased expression (100):
MCL1, EEF2, ENO1, ACTG1, PABPC1, HSP90AB1, RPL3, ZEB1, UAP1, FLNB, AHNAK, NPM1, HSPA9, POTEF, EIF4B, SET, DNAJC5, EXT1, ARHGAP22, HSPD1, EIF4A1, RPL4, MYH9, MAPKAP1, CAPRIN2,
ENTPD7, GBE1, PPP1R15A, CORO1C, ASAP2, MYL6, P4HB, HSPA8, EEF1A1, MACF1, PBX3, NAV2, DGKI, APP, PHC2, AKAP12, ENO2, PPFIBP1, PSMD2, DYNC1H1, LAMB3, FAM120A, HNRNPU, NUDC, FRMD6,
ITPR2, SIPA1L1, TPM3, PDIA6, EIF4G1, YBX1, HNRNPA1, RPS3, ETS1, DDX6, TMEM156, HNRNPR, SFPQ, UBR4, HIVEP2, PKM, PTPN1, SRRM2, RABGGTB, UBA6, DSCAM, CCNY, TPM4, NEMP2, CALR,
SHANK1, USP9X, YWHAZ, EIF3A, TAC4, IMMP2L, APLP2, PCBP2, DST, KDM5C, RPL14, SERPINE1, FEZ2, KDM4C, MYCBP2, SAMD4A, ANK2, PALS1, GIGYF2, SMC1A, HDAC9, PRELID2, SMURF2, ARHGEF12, ADTRP

Decreased expression (100):
DLC1, SEMA3A, STC1, RPL8, RPS6, NABP1, GAPDH, HMGA1, RBPJ, DIAPH3, ABL2, SLC38A2, RBM25, RPL35A, EGR1, TTR, MT2A, RAB7A, PCNX4, RPL34, RPL12, LPP, TRIO, RAD21, SP100,
NAV3, RPL32, MTAP, RPS24, IFI16, LARP4B, TMSB10, NF1, NAP1L1, GNAS, WSB1, SNX14, INTS6, LOC112694756, HLA-C, ARL6IP1, RPS21, PFN1, NUFIP2, CALD1, RBM39, PNISR, PLSCR1, SBF2, TPT1,
TASOR2, ZFAND3, FUBP3, RPS15, PRRC2B, SLC20A2, BIRC6, NAA15, MKLN1, EIF3H, MKI67, ZNF438, PARD3, MTPN, RPL28, TAF1D, UBR5, IARS1, HSPA5, BRIP1, IQCJ-SCHIP1, C2CD2, RBBP6, ARIH1, MCTP1,
FUS, RPL36A, RPS19, NRF1, LCORL, RPL35, ARF1, TBCA, RPLP1, AP2B1, HELZ2, ATP1B3, CCND2, ZCCHC7, AP3B1, TEX10, S100A2, NOP58, RHEB, MSANTD3, HMGB1, STAU1, SMC4, POU2F1, RPL27A
